CRCGN017_MCF10A.WT.HP_24H:C03
Homo sapiens, Harmonizome dataset Carcinogenome Chemical Perturbation Carcinogenicity Signatures

3,3'-diindolylmethane 11.11 um perturbation at 24 h in MCF10A.WT.HP (Carcinogenome)

Set type: small molecule perturbation
Association: gene-small molecule perturbation associations by differential expression of gene following small molecule perturbation
Measurement: gene expression by L1000 assay

Increased expression (17):
- TLR4 (toll like receptor 4)
- ACAA1 (acetyl-CoA acyltransferase 1)
- PTGS2 (prostaglandin-endoperoxide synthase 2)
- E2F2 (E2F transcription factor 2)
- HBA1 (hemoglobin subunit alpha 1)
- GPER1 (G protein-coupled estrogen receptor 1)
- PPARG (peroxisome proliferator activated receptor gamma)
- ANO1 (anoctamin 1)
- CD40 (CD40 molecule)
- HBB (hemoglobin subunit beta)
- MOK (MOK protein kinase)
- CHN1 (chimerin 1)
- SNAP25 (synaptosome associated protein 25)
- STAP2 (signal transducing adaptor family member 2)
- MSRA (methionine sulfoxide reductase A)
- NGRN (neugrin, neurite outgrowth associated)
- LOC102724652 (crystallin alpha A2)

Decreased expression (15):
- HOXA5 (homeobox A5)
- CD81 (CD81 molecule)
- TUBB6 (tubulin beta 6 class V)
- TXNDC9 (thioredoxin domain containing 9)
- UBE3C (ubiquitin protein ligase E3C)
- RALGDS (ral guanine nucleotide dissociation stimulator)
- CANT1 (calcium activated nucleotidase 1)
- NRIP1 (nuclear receptor interacting protein 1)
- THAP11 (THAP domain containing 11)
- EZH2 (enhancer of zeste 2 polycomb repressive complex 2 subunit)
- PSMB8 (proteasome 20S subunit beta 8)
- G3BP1 (G3BP stress granule assembly factor 1)
- ANXA2 (annexin A2)
- CAMLG (calcium modulating ligand)
- COPS7A (COP9 signalosome subunit 7A)
